BF-69-DX62_1uM
Homo sapiens, Harmonizome dataset NIBR DRUG-seq U2OS MoA Box Gene Expression Profiles

Dose=1uM, Nibr-1282, Chemokine CCR5 Antagonists targeting CCR5 (Novartis, 10278617)

Link: https://pubchem.ncbi.nlm.nih.gov/compound/10278617
Set type: drug perturbation
Association: gene-drug perturbation associations by differential expression of gene following drug perturbation
Measurement: gene expression by RNA-seq

Increased expression (124):
- C19orf33 (chromosome 19 open reading frame 33)
- RPL38 (ribosomal protein L38)
- COX6B1 (cytochrome c oxidase subunit 6B1)
- RPS15 (ribosomal protein S15)
- NDUFA9 (NADH:ubiquinone oxidoreductase subunit A9)
- RPS29 (ribosomal protein S29)
- RPS27 (ribosomal protein S27)
- RPL37 (ribosomal protein L37)
- ROMO1 (reactive oxygen species modulator 1)
- SCAND1 (SCAN domain containing 1)
- RPLP1 (ribosomal protein lateral stalk subunit P1)
- RPL18 (ribosomal protein L18)
- FAU (FAU ubiquitin like and ribosomal protein S30 fusion)
- PHPT1 (phosphohistidine phosphatase 1)
- GAPDH (glyceraldehyde-3-phosphate dehydrogenase)
- RPL37A (ribosomal protein L37a)
- MZT2B (mitotic spindle organizing protein 2B)
- MVP (major vault protein)
- RPL35 (ribosomal protein L35)
- PSMC3 (proteasome 26S subunit, ATPase 3)
- RPLP2 (ribosomal protein lateral stalk subunit P2)
- UQCR10 (ubiquinol-cytochrome c reductase, complex III subunit X)
- NDUFA3 (NADH:ubiquinone oxidoreductase subunit A3)
- RPS19 (ribosomal protein S19)
- TMEM258 (transmembrane protein 258)
- COX8A (cytochrome c oxidase subunit 8A)
- RPL18A (ribosomal protein L18a)
- RPL35A (ribosomal protein L35a)
- RPL13A (ribosomal protein L13a)
- UBB (ubiquitin B)
- SNRPB (small nuclear ribonucleoprotein polypeptides B and B1)
- ZNHIT1 (zinc finger HIT-type containing 1)
- RUVBL2 (RuvB like AAA ATPase 2)
- POLR2L (RNA polymerase II, I and III subunit L)
- SSR4 (signal sequence receptor subunit 4)
- RPS10 (ribosomal protein S10)
- HSD17B10 (hydroxysteroid 17-beta dehydrogenase 10)
- S100A6 (S100 calcium binding protein A6)
- NAA38 (N-alpha-acetyltransferase 38, NatC auxiliary subunit)
- CCNI (cyclin I)
- BLOC1S1 (biogenesis of lysosomal organelles complex 1 subunit 1)
- COX5B (cytochrome c oxidase subunit 5B)
- TMSB10 (thymosin beta 10)
- UBC (ubiquitin C)
- BLVRB (biliverdin reductase B)
- RPS21 (ribosomal protein S21)
- ATOX1 (antioxidant 1 copper chaperone)
- RPS3 (ribosomal protein S3)
- UQCC2 (ubiquinol-cytochrome c reductase complex assembly factor 2)
- YIF1B (Yip1 interacting factor homolog B, membrane trafficking protein)
- TUFM (Tu translation elongation factor, mitochondrial)
- RABAC1 (Rab acceptor 1)
- KRT18 (keratin 18)
- EIF5AL1 (eukaryotic translation initiation factor 5A like 1)
- LGALS1 (galectin 1)
- ELOB (elongin B)
- RPL28 (ribosomal protein L28)
- UQCC3 (ubiquinol-cytochrome c reductase complex assembly factor 3)
- PSMB6 (proteasome 20S subunit beta 6)
- COX6A1 (cytochrome c oxidase subunit 6A1)
- CISD3 (CDGSH iron sulfur domain 3)
- RPL36 (ribosomal protein L36)
- SELENOW (selenoprotein W)
- VPS28 (VPS28 subunit of ESCRT-I)
- GUK1 (guanylate kinase 1)
- MDH1 (malate dehydrogenase 1)
- MZT2A (mitotic spindle organizing protein 2A)
- LAMTOR4 (late endosomal/lysosomal adaptor, MAPK and MTOR activator 4)
- RPS5 (ribosomal protein S5)
- FAHD2B (fumarylacetoacetate hydrolase domain containing 2B)
- DEF8 (differentially expressed in FDCP 8 homolog)
- BCL7C (BAF chromatin remodeling complex subunit BCL7C)
- S100A9 (S100 calcium binding protein A9)
- TMEM109 (transmembrane protein 109)
- SNRPD2 (small nuclear ribonucleoprotein D2 polypeptide)
- ATP5F1E (ATP synthase F1 subunit epsilon)
- LOC112694756 (uncharaterized LOC112694756)
- KRT17 (keratin 17)
- PRDX5 (peroxiredoxin 5)
- NDUFB9 (NADH:ubiquinone oxidoreductase subunit B9)
- ANXA2 (annexin A2)
- TSPO (translocator protein)
- MT1E (metallothionein 1E)
- TIMP1 (TIMP metallopeptidase inhibitor 1)
- MYL12B (myosin light chain 12B)
- NDUFB7 (NADH:ubiquinone oxidoreductase subunit B7)
- FIS1 (fission, mitochondrial 1)
- RPL31 (ribosomal protein L31)
- IFI27L2 (interferon alpha inducible protein 27 like 2)
- MRPL13 (mitochondrial ribosomal protein L13)
- FES (FES proto-oncogene, tyrosine kinase)
- TMEM9 (transmembrane protein 9)
- UBA52 (ubiquitin A-52 residue ribosomal protein fusion product 1)
- NDUFB10 (NADH:ubiquinone oxidoreductase subunit B10)
- NDUFC2 (NADH:ubiquinone oxidoreductase subunit C2)
- TUBA1B (tubulin alpha 1b)
- UQCR11 (ubiquinol-cytochrome c reductase, complex III subunit XI)
- TRAP1 (TNF receptor associated protein 1)
- FAAP20 (FA core complex associated protein 20)
- TUBB (tubulin beta class I)
- PQBP1 (polyglutamine binding protein 1)
- NDUFA13 (NADH:ubiquinone oxidoreductase subunit A13)
- RPS9 (ribosomal protein S9)
- KCNJ3 (potassium inwardly rectifying channel subfamily J member 3)
- HSPB1 (heat shock protein family B (small) member 1)
- ISG15 (ISG15 ubiquitin like modifier)
- HCFC1R1 (host cell factor C1 regulator 1)
- RPL19 (ribosomal protein L19)
- NDUFA11 (NADH:ubiquinone oxidoreductase subunit A11)
- MRPL24 (mitochondrial ribosomal protein L24)
- CHURC1-FNTB (CHURC1-FNTB readthrough)
- MYL2 (myosin light chain 2)
- MTLN (mitoregulin)
- RPS2 (ribosomal protein S2)
- XAGE1A (X antigen family member 1A)
- ERCC1 (ERCC excision repair 1, endonuclease non-catalytic subunit)
- NDUFB11 (NADH:ubiquinone oxidoreductase subunit B11)
- MICOS13 (mitochondrial contact site and cristae organizing system subunit 13)
- NF2 (NF2, moesin-ezrin-radixin like (MERLIN) tumor suppressor)
- BSG (basigin (Ok blood group))
- TRMT112 (tRNA methyltransferase activator subunit 11-2)
- RPL41 (ribosomal protein L41)
- LAGE3 (L antigen family member 3)
- PSMB3 (proteasome 20S subunit beta 3)

Decreased expression (18):
LRRC37B, ESCO2, CCN2, UBAP2, FHL2, NFKBIA, RPL11, SUPT20H, PPM1G, CAP1, CMTM3, SAV1, GOLGA4, TARDBP, KPNB1, FBXO28, CBX4, NDN
